Organism: Homo sapiens
Source: CM4AI KOLF21J CRISPRi Gene Perturbation Atlas, Harmonizome

Up-regulated genes (237):
ABCC12, ABCC4, ACTL10, ADGRE3, AKAIN1, AKR1B1, AKR7A3, AKR7L, ALX4, AMY2A, APAF1, ARHGAP20, ART1, ATP2A2, ATP6V0D2, BCL2L15, BEST3, BIRC3, BRK1, C1orf162, C2CD4B, C2CD4D, C5orf46, C8orf89, CAPN9,
CASQ2, CDH5, CDK5R2, CDKN2A, CEACAM16, CEACAM4, CFAP206, CHAD, CHRDL2, CLDN5, CNGB1, CNR1, COL17A1, COX4I2, CPEB1, CSAG1, CSAG3, CSF1, CSNK2A3, CTDNEP1, CYP2A6, CYP2C19, CYP3A4, CYP4A11, DAO,
DCT, DDX4, DDX53, DPH7, DPYS, DTX1, DYDC1, EHF, ELOVL5, EOMES, EP300, EPB41L1, ESR1, EXOC3L4, EXOSC6, FAIM2, FAM13C, FAM229A, FAM32A, FANCD2OS, FBXL22, FBXL6, FBXO39, FKBP4, FNDC9,
GAGE10, GATA1, GFM1, GJA10, GMPPA, GOLGA7B, GOLGA8M, GPRC5D, GSG1L2, GTSF1, GYPB, H2BW1, H4C14, HHATL, HIGD1C, HKDC1, HMGB4, HPX, HSP90B1, IL17REL, IL27, IL6, ITGAM, JSRP1, KASH5,
KCNA1, KCNA2, KCNA5, KCNK15, KDR, KLB, KLK4, KLK7, KLRF2, KRT222, KRTAP10-2, LCP2, LOC124903372, LOC124906010, LRBA, LRRC10B, LRRC32, LSM1, LY6G6C, LYPD4, LYVE1, MAB21L3, MACROH2A2, MAK16, MALT1,
MAP3K14, MAP4K4, MBD3L3, MCF2L, MCM6, MESP1, MKRN1, MMP10, MORN1, MRPL53, MRPS35, MSRA, MYC, MYO1A, MYOM2, NOG, NOL11, NOP58, NOX1, NPIPA3, NR2F6, NTF4, NXPH4, OOSP1, OR2A1,
OR2AE1, OR2AJ1, OR52N2, PCDHA3, PCDHA7, PCDHGA11, PCDHGA3, PDC, PDCD1, PDCD2, PHGR1, PKNOX2, PLGLB2, PLPP4, PMCH, PNMA6F, PPARA, PPBP, PPP1R35, PPY, PRR35, PRSS2, PRSS22, PSAPL1, PSMD11,
PTGER4, PTGS2, PTPRN2, RAB3IP, RAD51C, RAET1E, RAET1G, RAF1, RCVRN, RFX7, RHEX, RLBP1, RRAD, SEC31B, SFRP5, SH2D6, SLAMF6, SLC18B1, SLC26A4, SLC5A7, SLC6A20, SMIM45, SNRPD3, SNTG1, SNX6,
SOAT2, SPAG6, SPATA31C2, STARD6, STOML3, SUN3, TACR2, TAF7, TBX20, TBX5, TENT5D, TEX12, TEX48, TFEC, TKTL2, TMEM119, TMEM150B, TMEM156, TMEM191B, TMEM38A, TMF1, TOR1A, TPPP3, TREH, TREML1,
TRIM15, TRIM50, TRIM7, TRIM73, TRPV6, TTLL8, VN1R2, VPREB3, WNT8B, ZBED6, ZFP57, ZNF726

Silenced gene: SLC35C1
